CPC005 HA1E 6H-etoposide-10.0
Homo sapiens, Enrichr library LINCS L1000 Chem Pert

Set type: genes differentially expressed after treatment with a drug or compound
Resource: https://clue.io/

Up-regulated or higher (88):
ADH5 ADRA1A AKAP13 AKR1B1 ALDH3A1 AP2S1 APOE AQP1 ARHGAP28 ARL1 ARL4A ARPC2 ARRB2 ASCL1 ASXL2 ATG9A ATP2C2 ATXN10 AURKA AZGP1P1 BGN C6orf62 CAPZA2 CARMIL1 CASC3
CAT CCDC177 CCHCR1 CHMP4A CNOT4 COPZ2 CREB3L1 DCTD DDB2 DDIT4 DHRS7 DIPK2B DLEC1 DNAI2 DTNA ELAVL2 EMX2 ENC1 ESR1 FGFR2 FOLH1 FOXC2 FOXN3 FRMPD1 GABRG2
GAPDH GDF10 GTF2H2B GYS1 HAVCR1 HEBP1 HLF HLTF HNRNPH3 HNRNPL HTR5A IFT122 IL16 ITCH ITGB3BP ITM2B ITSN1 JMJD7 KCND3 KCNJ12 LOXL1 LSM14A MAPRE3 MARS1 NUBP2
OAT P4HTM PSMF1 RBMX STAT3 STXBP1 SYK SYTL2 TFDP2 UBE2C USP14 WASHC3 XYLB

Down-regulated or lower (97):
- AKR1A1 (aldo-keto reductase family 1 member A1)
- ATP5MJ (ATP synthase membrane subunit j)
- CACNB1 (calcium voltage-gated channel auxiliary subunit beta 1)
- FDFT1 (farnesyl-diphosphate farnesyltransferase 1)
- NARS1 (asparaginyl-tRNA synthetase 1)
- EIF5A (eukaryotic translation initiation factor 5A)
- HBB (hemoglobin subunit beta)
- EIF4G1 (eukaryotic translation initiation factor 4 gamma 1)
- CLOCK (clock circadian regulator)
- CLPP (caseinolytic mitochondrial matrix peptidase proteolytic subunit)
- MTA1 (metastasis associated 1)
- POU5F1P4 (POU class 5 homeobox 1 pseudogene 4)
- RENBP (renin binding protein)
- HESX1 (HESX homeobox 1)
- PPAN (peter pan homolog)
- PSME2 (proteasome activator subunit 2)
- COQ8A (coenzyme Q8A)
- TP53BP1 (tumor protein p53 binding protein 1)
- CNIH1 (cornichon family member 1)
- EGFR (epidermal growth factor receptor)
- BPHL (biphenyl hydrolase like)
- ZNHIT6 (zinc finger HIT-type containing 6)
- ADCY3 (adenylate cyclase 3)
- DAXX (death domain associated protein)
- CENPE (centromere protein E)
- CNOT8 (CCR4-NOT transcription complex subunit 8)
- ARHGAP25 (Rho GTPase activating protein 25)
- CHD7 (chromodomain helicase DNA binding protein 7)
- XK (X-linked Kx blood group antigen, Kell and VPS13A binding protein)
- RAC2 (Rac family small GTPase 2)
- ABCC8 (ATP binding cassette subfamily C member 8)
- GPATCH3 (G-patch domain containing 3)
- L1CAM (L1 cell adhesion molecule)
- AMOT (angiomotin)
- HFE (homeostatic iron regulator)
- CACNG5 (calcium voltage-gated channel auxiliary subunit gamma 5)
- CDH4 (cadherin 4)
- EML3 (EMAP like 3)
- GPR25 (G protein-coupled receptor 25)
- REEP4 (receptor accessory protein 4)
- IL17RC (interleukin 17 receptor C)
- EGOT (eosinophil granule ontogeny transcript)
- PIGF (phosphatidylinositol glycan anchor biosynthesis class F)
- AKIRIN2-AS1
- CROCCP3 (CROCC pseudogene 3)
- RECK (reversion inducing cysteine rich protein with kazal motifs)
- STAT5B (signal transducer and activator of transcription 5B)
- BTN3A1 (butyrophilin subfamily 3 member A1)
- MTCL1 (microtubule crosslinking factor 1)
- DDR2 (discoidin domain receptor tyrosine kinase 2)
- C5 (complement C5)
- BBIP1 (BBSome interacting protein 1)
- CLEC7A (C-type lectin domain containing 7A)
- ITGB5 (integrin subunit beta 5)
- AGXT (alanine--glyoxylate aminotransferase)
- CD7 (CD7 molecule)
- HROB (homologous recombination factor with OB-fold)
- ZNF862 (zinc finger protein 862)
- DOCK5 (dedicator of cytokinesis 5)
- PRUNE1 (prune exopolyphosphatase 1)
- CAPNS1 (calpain small subunit 1)
- COL19A1 (collagen type XIX alpha 1 chain)
- DICER1 (dicer 1, ribonuclease III)
- CNTLN (centlein)
- ZNHIT2 (zinc finger HIT-type containing 2)
- ENOPH1 (enolase-phosphatase 1)
- ASB1 (ankyrin repeat and SOCS box containing 1)
- L1TD1 (LINE1 type transposase domain containing 1)
- CPS1 (carbamoyl-phosphate synthase 1)
- COL4A6 (collagen type IV alpha 6 chain)
- AKAP6 (A-kinase anchoring protein 6)
- ARHGAP33 (Rho GTPase activating protein 33)
- CDKL5 (cyclin dependent kinase like 5)
- ERBIN (erbb2 interacting protein)
- OXA1L (OXA1L mitochondrial inner membrane insertase)
- MYL9 (myosin light chain 9)
- CD84 (CD84 molecule)
- CAPRIN1 (cell cycle associated protein 1)
- COL5A1 (collagen type V alpha 1 chain)
- APIP (APAF1 interacting protein)
- ZNF79 (zinc finger protein 79)
- BLOC1S1 (biogenesis of lysosomal organelles complex 1 subunit 1)
- CHIC2 (cysteine rich hydrophobic domain 2)
- PPP1R17 (protein phosphatase 1 regulatory subunit 17)
- CYSLTR2 (cysteinyl leukotriene receptor 2)
- RPN1 (ribophorin I)
- EPOR (erythropoietin receptor)
- ELMO1 (engulfment and cell motility 1)
- AMBN (ameloblastin)
- GTF2A1 (general transcription factor IIA subunit 1)
- ZNRF4 (zinc and ring finger 4)
- ATP8A1 (ATPase phospholipid transporting 8A1)
- ZRSR2 (zinc finger CCCH-type, RNA binding motif and serine/arginine rich 2)
- CETN3 (centrin 3)
- ID4 (inhibitor of DNA binding 4)
- DENR (density regulated re-initiation and release factor)
- CD47 (CD47 molecule)
